CPD003 PC3 6H-clofibrate-10.0
Homo sapiens, Enrichr library LINCS L1000 Chem Pert

Set type: genes differentially expressed after treatment with a drug or compound
Resource: https://clue.io/

Up-regulated or higher (49):
- ABHD4 (abhydrolase domain containing 4, N-acyl phospholipase B)
- ACSBG1 (acyl-CoA synthetase bubblegum family member 1)
- AMBN (ameloblastin)
- APBB2 (amyloid beta precursor protein binding family B member 2)
- ARPP19 (cAMP regulated phosphoprotein 19)
- ASIC2 (acid sensing ion channel subunit 2)
- ATXN7L1 (ataxin 7 like 1)
- BCAT1 (branched chain amino acid transaminase 1)
- C2 (complement C2)
- C6orf62 (chromosome 6 open reading frame 62)
- CALCOCO1 (calcium binding and coiled-coil domain 1)
- CALM1 (calmodulin 1)
- CCL5 (C-C motif chemokine ligand 5)
- CD55 (CD55 molecule (Cromer blood group))
- CD7 (CD7 molecule)
- CD84 (CD84 molecule)
- CENPM (centromere protein M)
- CIB2 (calcium and integrin binding family member 2)
- CNNM3 (cyclin and CBS domain divalent metal cation transport mediator 3)
- CRISP1 (cysteine rich secretory protein 1)
- CSH1 (chorionic somatomammotropin hormone 1)
- DDR1 (discoidin domain receptor tyrosine kinase 1)
- DPM3 (dolichyl-phosphate mannosyltransferase subunit 3, regulatory)
- EDA (ectodysplasin A)
- EDA2R (ectodysplasin A2 receptor)
- EHMT1 (euchromatic histone lysine methyltransferase 1)
- EPHB2 (EPH receptor B2)
- FAM163A (family with sequence similarity 163 member A)
- FDFT1 (farnesyl-diphosphate farnesyltransferase 1)
- GALNT1 (polypeptide N-acetylgalactosaminyltransferase 1)
- GM2A (ganglioside GM2 activator)
- GTF3C2 (general transcription factor IIIC subunit 2)
- H2BC21 (H2B clustered histone 21)
- H4C4 (H4 clustered histone 4)
- HCN2 (hyperpolarization activated cyclic nucleotide gated potassium and sodium channel 2)
- L1CAM (L1 cell adhesion molecule)
- LINC00588 (long independently transcribed non-coding RNA 588)
- MAGEB2 (MAGE family member B2)
- PAK4 (p21 (RAC1) activated kinase 4)
- PGRMC1 (progesterone receptor membrane component 1)
- PIN1 (peptidylprolyl cis/trans isomerase, NIMA-interacting 1)
- PLA2G4A (phospholipase A2 group IVA)
- PUDP (pseudouridine 5'-phosphatase)
- RASGRF1 (Ras protein specific guanine nucleotide releasing factor 1)
- RGS5 (regulator of G protein signaling 5)
- SOX11 (SRY-box transcription factor 11)
- TMCO1 (transmembrane and coiled-coil domains 1)
- WDR26 (WD repeat domain 26)
- YWHAH-AS1 (YWHAH antisense RNA 1)

Down-regulated or lower (77):
ACTL7A, AKTIP, ANKRA2, ATOSB, ATP2B1, ATP6V0E1, BECN1, CHAC1, CLCNKB, CRB1, DKFZP434A062, DPYD, DTNA, GABPB1, HAVCR1, HK1, HUNK, ID3, ID4, IDS, IFT81, IGFALS, IGHM, IL12A, ITGA5,
ITGA6, ITPK1, ITPR1, ITSN1, KATNA1, KAZN, KHDRBS1, KIF18B, KLHL35, L1CAM, LGI1, LOC145678, LOX, LSM14A, MAPKBP1, MARS1, MBNL1, MLNR, NEMP1, NEU2, NPAS1, NPRL3, NR4A1, NRG1, NRXN2,
OTOF, PATJ, PCGF1, PIGF, PLEKHH3, PNLIPRP2, PPFIBP2, PPIA, PPP1CA, PPP2R5B, PPP2R5D, PRR14, PSG3, PSORS1C2, PTGES, QTGAL, SHTN1, SMYD3, TAPBPL, TBC1D1, TCF20, TM4SF1, TM6SF1, TRPM3, UBR7,
XRCC4, ZCCHC24
